Organism: Homo sapiens
Source: Harmonizome dataset LINCS L1000 CMAP Signatures of Differentially Expressed Genes for Small Molecules
Set type: small molecule perturbation
Association: gene-small molecule associations by differential expression of gene following small molecule perturbation
Measurement: gene expression by L1000 assay

Increased expression (92):
1060P11.3 ABAT ACKR3 AREG ARHGEF2 ASPN BBOX1 BCL3 BGN BHLHE40 CCN1 CCN2 CELF2 CRISP3 CRISPLD2 CXCL14 CXCL2 CXCL8 CYLD CYP51A1 DDIT3 DDIT4 DHCR7 DUSP1 DUSP5
EGR1 EREG ETS2 F2RL1 FKBP14 FOS FOSB FOSL2 FOXO3 GADD45B H1-0 HERPUD1 HES1 HMGCR HMGCS1 HMOX1 HOOK2 ICAM1 ID2 IKZF1 INHBA JMJD1C JUN KCTD5 KLF10
KLF4 KLF9 LDLR MAFF MAP7 MCOLN1 MFAP5 MGLL MSLN MYC MYO10 MYO6 NEAT1 NEBL NFIL3 NFKBIA NR4A1 NSDHL PER1 PER2 PLAGL1 PLAU PLXNC1 RAB21 RND3
RYBP SAT1 SEC14L1 SERPINE1 SGK1 SIK1 SLC16A3 SLC3A2 SMAD3 SOX9 SQSTM1 TAF1D TNFAIP6 TUFT1 VCAN WIPI1 ZBTB38

Decreased expression (46):
- ACTG2 (actin gamma 2, smooth muscle)
- ADIRF (adipogenesis regulatory factor)
- ALOX5 (arachidonate 5-lipoxygenase)
- CADM1 (cell adhesion molecule 1)
- CAMK2G (calcium/calmodulin dependent protein kinase II gamma)
- CAV1 (caveolin 1)
- CAV2 (caveolin 2)
- CCNG1 (cyclin G1)
- CLU (clusterin)
- COL1A2 (collagen type I alpha 2 chain)
- COL3A1 (collagen type III alpha 1 chain)
- CPE (carboxypeptidase E)
- DLK1 (delta like non-canonical Notch ligand 1)
- DMD (dystrophin)
- DPYD (dihydropyrimidine dehydrogenase)
- FCGBP (Fc gamma binding protein)
- GNG11 (G protein subunit gamma 11)
- GOLGA8B (golgin A8 family member B)
- HSPA8 (heat shock protein family A (Hsp70) member 8)
- IFITM1 (interferon induced transmembrane protein 1)
- IPO13 (importin 13)
- KIAA0753 (KIAA0753)
- LAMA4 (laminin subunit alpha 4)
- LEF1 (lymphoid enhancer binding factor 1)
- LGALS3BP (galectin 3 binding protein)
- LPAR6 (lysophosphatidic acid receptor 6)
- MEIS2 (Meis homeobox 2)
- MGP (matrix Gla protein)
- MME (membrane metalloendopeptidase)
- MYBPC1 (myosin binding protein C1)
- MYOF (myoferlin)
- NDRG3 (NDRG family member 3)
- NID1 (nidogen 1)
- NRN1 (neuritin 1)
- PFN2 (profilin 2)
- PGK1 (phosphoglycerate kinase 1)
- PKIA (cAMP-dependent protein kinase inhibitor alpha)
- PSIP1 (PC4 and SRSF1 interacting protein 1)
- PTPRM (protein tyrosine phosphatase receptor type M)
- RGS2 (regulator of G protein signaling 2)
- TENT5A (terminal nucleotidyltransferase 5A)
- TFPI2 (tissue factor pathway inhibitor 2)
- TUSC3 (tumor suppressor candidate 3)
- UCHL1 (ubiquitin C-terminal hydrolase L1)
- VDAC1 (voltage dependent anion channel 1)
- WFDC2 (WAP four-disulfide core domain 2)

Set: BRD-K15409150_-666_HEPG2_6.0_h_10.0_um
